Organism: Homo sapiens
Source: Harmonizome dataset NIBR DRUG-seq U2OS MoA Box Gene Expression Profiles
Set type: drug perturbation
Association: gene-drug perturbation associations by differential expression of gene following drug perturbation
Measurement: gene expression by RNA-seq

Increased expression (191):
TIMP1 MT2A RPS18 LSM7 TGM2 GAPDH PPDPF HMGA1 KRT18 CDPF1 OAZ1 RPL28 RPLP2 RPL37A S100A6 TAGLN TRAP1 RPL31 ZNF593 LGALS1 MFSD2B S100A2 ROMO1 PHLDA3 PRRX2
MT1E RHOG RPS5 KRT17 TBCB SNRPB CDC20 BAX RPL18A LMNA BOP1 C19orf33 TXNRD2 COX8A ADRM1 S100A9 GUK1 KISS1 PDLIM4 ATOX1 PHPT1 NDUFA3 PFN1 RNF145 EIF5AL1
FAAP20 NTMT1 CIAO2B TPM2 SYTL3 HGS SEC61A1 ATP5F1D RPLP1 TUFM MRPL13 PHLDA2 BCAR1 MAPKAPK3 TRIM27 IMPDH1 CIB1 SCAND1 TRPM2 HRNR UCK2 RPL18 SAA2 SNRPD2 YDJC
MZT2A EIF6 NECTIN4 ARFRP1 LIMK2 ETV4 NDUFA13 TAF10 NHP2 POLR2E CCDC85B RPS15 MRPL36 MUC2 MZT2B LY6E SLC25A37 RPS19BP1 SELENOW NAA10 COX6B1 RPS19 SPANXA1 RPL8 QSOX1
HSD17B10 SEM1 MRPL24 PRPF8 VPS28 ATP6V0B MVP MPG MRPS34 TMEM109 CST3 FDX2 CDC34 ZNRD2 FDXR NDUFS7 UBC MFGE8 PTRH1 TMEM147 ZNHIT1 SCRIB PLEC TMEM205 ARFGAP1
TOMM40 NINJ1 BIRC3 RPS2 MAP7D1 HMOX2 GPX1 PLOD3 EIF3G KRTAP2-3 POLR2F CLTB TIMM13 CCND3 IPO4 KIFC3 ITGA3 EHD1 DNLZ MRPL14 VSTM1 SRMS GADD45GIP1 NCLN PLXNB2
UQCC3 CPLX1 HM13 DSE VGF POP7 MICOS13 GRK6 CSNK1E MAPKAPK2 PGP FBXO32 SLC52A2 ELOB RPL41 SDC4 MIB2 SSNA1 LSM10 NTHL1 PTCD1 AUP1 AP2S1 EEF1AKMT4 ZDHHC24
GNGT1 TSPO CSNK2B SYP RPP21 TEAD4 ATP5ME BCL2L12 PPP1R14B FBXW5 EMP3 PQBP1 POLR2I BUD23 DGCR6L KHSRP

Decreased expression (412):
TPM1, TMSB4X, DHRS2, FSTL1, ARL6IP1, RRM2, TMEM97, PCLAF, MUSK, DUT, GXYLT2, GNAS, ERG28, STMN1, CALM2, LRRC37B, MTHFD2, SDC2, VTI1B, CXCL14, CDKN3, KIF4A, MCM3, SETMAR, RPS8,
TYMS, RHOBTB3, EEF1A1, SRSF2, TPGS2, PRAME, N4BP1, TPT1, HACD3, DCAF16, APOBEC3B, SYCP2, CDK2AP1, CDK1, RPS4X, STARD8, CSDE1, TOP2A, CLPTM1L, PRDX3, RDX, WLS, PFDN1, RPS6, EIF3L,
ATG5, NIPA1, HSF2, RYK, FEN1, SUMO4, MAP1B, UGP2, ARFGAP3, FTH1, SPARC, RPL23, DDX17, EIF1, BNIP2, LOXL4, ARF6, TUBB2B, UBE2E1, TAF9, RPL6, NIPSNAP2, WTAP, CYFIP1, GLS2,
NFKBIA, IFT52, RHNO1, TOMM70, RNF135, FBXO7, E2F6, RPL9, TMX1, ERH, NPTN, STAMBP, TIMP3, GHITM, NDUFAF6, NUCKS1, MELK, WASHC5, SLBP, SND1, USP1, HINT1, COQ2, BIRC5, AHNAK2,
DCTN2, GABARAP, ABCD3, HNRNPDL, C12orf75, PIF1, HINT3, MSMO1, OCIAD1, MAPK1IP1L, RARS2, BEST1, WNT11, VAPA, PDCD2, LITAF, VRK2, CCNL2, JPT1, TIMELESS, ZNF185, NDN, USP21, RHEB, BNIP3L,
B2M, NPR2, ZNF207, PER3, CCDC97, C8orf88, SCD, SRP14, PDLIM1, ZNF613, PRKD3, YY1, EPB41L3, NUAK1, MRFAP1, CNOT1, SLC12A7, KPNA2, CFH, ACAA2, NUP160, BMP4, PPP2R5C, OLA1, ARMC10,
WSB2, LAMA5, PCLO, LDHB, HNRNPAB, ARL6IP5, IFT57, CKS1B, NPC2, VMP1, GPX8, RPL5, RAN, TIA1, GPBP1L1, TLK2, SLC7A6OS, TMED10, HNRNPA1, MTMR12, PABPC1L, RPL12, VDAC3, EIF4G2, NCAM1,
IFNLR1, BMP5, MTUS1, PYURF, XPO1, TMEM123, MED13, AP1M2, CYTH1, GSTM3, LTA4H, OSBPL9, CPNE3, POU2F1, PXMP2, DCBLD1, SUMO2, UBE2E3, WAPL, CNN3, YWHAQ, KMT5B, CDR2, PAGE2, SALL2,
SEL1L, KTN1, SYNJ2BP, ERGIC2, RPL7, CENPF, TMEM237, FDFT1, JTB, PMEPA1, KCNH2, TDP1, APEX1, SLC25A3, PRNP, RIOX1, PLD2, UBE2K, MARCKSL1, TMED2, ABLIM1, SRP54, GLT8D1, PID1, UNG,
KNSTRN, ADNP, SF1, SPAG5, CSE1L, SKA2, ASCC1, DHX15, NFIB, PDHB, HNRNPD, PEX2, TRMT10B, CPA4, GLO1, ALDH9A1, SNX33, CCBE1, CDKN2C, RXYLT1, RHOA, POMGNT2, ISCU, RHBDL3, GNB1,
NAP1L1, LCMT1, TRIP12, RACGAP1, SARAF, TBC1D5, CCNG1, AURKA, TRIM16, PON2, ARPP19, ZBTB25, EML4, SMC5, SSRP1, IDH1, WDR33, COQ10B, ST13, SFXN1, CCDC3, WASHC3, SH3BGRL, FYCO1, GTF3C3,
CBR1, TM2D2, CCT6A, ACOT1, ANXA5, NAA30, PRKRA, TTF2, ATRAID, TMEM45A, HNRNPC, ELAVL1, PDSS1, TMEM37, RANBP9, RPS20, SUMF1, RBPJ, OSBPL10, CMSS1, QTRT2, LSM5, CEMIP2, HBP1, SAP130,
BUB3, IVNS1ABP, ATP5F1B, BZW1, PDLIM3, ITGB1BP1, LIMS1, NPC1, KIF24, CCNG2, MTERF1, IFT22, MAB21L4, CLASP2, REEP3, PCCB, MAGEH1, FIG4, DEK, ESPL1, SPG21, RANBP2, XRCC6, PGK1, ACADM,
NUP62, ZNF32, PRR36, GPC6, TMPO, STARD7, PSMG2, YWHAH, ACTR10, IFT122, TUBA1A, MUC1, FUNDC1, CALM1, SRSF9, JAZF1, TMEM14A, ACYP1, TLCD4, SEPTIN11, AMFR, CAMTA1, NRAS, TMEM183A, MAGEA3,
TOMM20, BUB1, CNIH1, CDC25C, EIF2AK1, CENPW, CAMSAP2, GINS4, YPEL1, MRM2, LAP3, TELO2, DDX5, SRSF3, AKR1A1, SPIN3, SLC25A13, BIRC7, MTF2, AKIP1, ERCC8, NBEAL1, NDUFAF8, INHBA, SMG1,
MRFAP1L1, RAB31, NDFIP2, RPN2, ATP6AP2, PCMT1, ORC5, BCL9, PDCD6IP, UBAC1, JDP2, HYLS1, RASSF2, GTF3A, ANAPC16, BLMH, TRIM32, ACKR3, PSIP1, MRPS6, ADIPOR1, GLRX5, PRPF38A, BZW2, CHRD,
GJD3, SVIP, STAU1, TMEM135, RPL11, ITGB2, CFL2, HMGN3, LETMD1, TBC1D17, RBM15, PRKACB

Gene list: AB-71-CI37_0.01uM
Dose=0.01uM, Deoxypodophyllotoxin, Cyclooxygenase-2 Inhibitors;Angiogenesis Inhibitors;Non-Steroidal Antiinflammatory Drugs targeting CASP3, PTGS2 (Novartis, 345501)
Link: https://pubchem.ncbi.nlm.nih.gov/compound/345501
